# BRD-K72591075

Organism: Homo sapiens
Source: Harmonizome dataset LINCS L1000 CMAP Chemical Perturbation Consensus Signatures
Set type: small molecule perturbation
Association: gene-small molecule associations by differential expression of gene following small molecule perturbation
Measurement: gene expression by L1000 assay

Increased expression (196):
AAMDC, PCYOX1L, CDC42EP4, PNPLA6, ASCC3, IL15, ASS1, APOA1, PRKCI, CCNA1, ZDHHC8BP, INSL3, CFTR, ARHGAP28, ASAP3, XAB2, SUSD4, FLT3LG, CDC25B, PCSK7, SPTAN1, LRRN3, LGALS3BP, DPP4, ARL4D,
ILRUN, PELP1, OSR2, HSPB3, COLQ, TMOD1, RUNX1T1, RCAN2, CLIP3, RAI2, NBR1, GPR107, HSDL2, RALA, HECTD3, ZDHHC3, TDO2, PRMT2IP, MAP4K2, CYP3A7, CTSF, PTPRA, VGLL3, SLCO3A1, PWWP3A,
DBP, CBS, IRF3, BTF3P11, WNT5A, PRSS12, MEA1, GALNT10, HLTF, REEP1, VAMP2, CELSR3, TSC1, MID1IP1, MEIS1, COL3A1, CAND2, BCAT2, PLPPR4, MEST, LIN37, CNPY3, SORL1, ULK1, GBF1,
ACHE, DPYSL3, SERPING1, NTRK1, QPRT, MAP3K5, RSF1, NAGA, WFS1, HMGCL, VASH2, VTN, MLEC, KIF2C, ACKR3, CFB, MARK4, SMG6, RTN2, BCKDHA, TMEM35A, GCDH, TENM4, SARS1, COL16A1,
TNFRSF1B, HSD17B4, MICU1, FGFR4, IFI30, SOCS3, SGCG, PDGFRB, CCL27, MAB21L1, MKKS, EPHB6, CNTNAP2, RETREG2, PRPH, RECK, WASL, IFITM2, EIF4G2, MYH3, SSBP3, PLEKHF1, DOK4, LUM, COL5A1,
ENDOD1, EXTL3, TCAF1, PKNOX2, CBLB, NADSYN1, PRKACA, VPS16, P3H1, IL32, SMPD1, APOA4, RGS3, RARRES2, SUGP1, BORCS6, FNDC11, RIMBP2, EXT1, CCN5, CNOT3, NR2C1, DAG1, RBM42, SMARCAL1,
GBP2, DDX60, H2AP, RABAC1, PDE5A, ZNF79, NUPR1, SNPH, UCP2, RASSF7, PCDH1, BST2, TRIM28, L1TD1, SLC48A1, C4BPB, HACD2, C1QTNF1, CDK5R2, GBA1LP, GATA4, MMP10, PPP2R2B, PLAAT3, CLIP2,
DNMT3B, CEP70, NMNAT2, AK1, TTR, EDIL3, TENM3, ARPC4, NACAD, ADAMTS1, TRIM31, TLR5, SRD5A1, ARAP1, APC2, AVIL, ZNF217, GSK3B, MMP2, CACNA2D2, SF3A2

Decreased expression (187):
MSRA, TGFA, ADGRA3, DGUOK, HOXA11, MCTP1, MYC, PUM3, AMD1, RXYLT1, CSGALNACT1, STK32B, MERTK, GNL3, NRN1, TRMT11, MIA, SCAND2P, QTRT2, SLC5A2, DEF8, EEF1AKMT3, GJA4, RHPN1-AS1, SLC13A3,
CYP24A1, ISG20, SNRPA1, ODR4, SLC25A40, REPS1, PIGB, SPIN2A, SPP1, NOC3L, UCHL5, ARSB, RNF185, METTL9, FCGRT, SATB2, GUF1, GTF3C3, FPR3, KRT10, MYO5C, EPS8, CCNJ, EMC8, AGK,
SLC5A4, ELK3, PRDM13, MARCHF5, RPP14, KCNA2, SLC27A2, SLC25A37, FOXG1, HMGA2, PLAU, PIGH, MEPE, CA8, TEX10, PUS7, DCSTAMP, LIPF, LAMA1, ZNF215, SFRP1, NT5DC3, TXNRD3, OSGIN2, SMO,
CHRDL1, PNO1, COL4A6, PDSS1, ZNF239, SLC16A4, TRMT2B, MPC2, MCM9, HDDC2, MAPKAPK5, UQCRC2, AGR2, PTRH2, INTS14, KLHL23, LDHB, INPP1, MTPAP, YRDC, COMT, DDX10, HPCAL1, NPAP1, HAO2,
MTHFS, ALDH8A1, ROPN1B, CALU, CHMP3, ACTL8, MPHOSPH8, SLC12A3, PDE4B, PAXBP1, NIT2, GPHN, POLE2, CACYBP, NKX2-5, BARX1, NCK2, XPA, EXOG, DUS4L, HOXA10, EDN3, COMMD10, CRYL1, ATP1B1,
CBFB, CHAF1B, CTLA4, ELF5, TESC, PCDHGB5, TWNK, CNPY2, EEF1E1, RPE, GRB10, NPL, MSANTD2, EGLN1, DHX35, DUSP4, LBR, DSCR4, PI15, STRN, VPREB3, METTL1, RAD51C, MAGEA10, PSMD11,
PNMA8A, APRT, GALNT12, CUBN, ADAT1, E2F6, ETNK1, TASOR2, PSMD14, MITF, CLMN, GOLGA6A, SLC22A6, PPP1R12B, DDX21, ADSS2, NEIL1, REL, COTL1, E2F5, MRPL42, MARCHF7, ADORA2B, ZNF516, MMP8,
GPR12, TFDP1, OR7C2, COL9A3, PROM1, ZNF280A, LONRF3, FAS, CLDN15, SNRPD1, AMFR, ZNF12
